# Belinostat_NCI-H2030

Organism: Homo sapiens
Source: Harmonizome dataset Tahoe Therapeutics Tahoe 100M Perturbation Atlas
Set type: drug perturbation
Association: gene-drug perturbation associations by differential expression of gene following drug perturbation
Measurement: gene expression by RNA-seq

Belinostat perturbation in NCI-H2030 cell line (Tahoe Therapeutics)

Increased expression (100):
AKAP12, TXNRD1, HSP90AB1, ERO1A, PABPC1, RBM39, TM4SF1, HNRNPA2B1, P4HB, HSP90AA1, ERBIN, RICTOR, RPS4Y1, ITGB1, FGB, WDR43, PCBP2, ZFAND3, FTH1, MCL1, HDAC9, AP2B1, EEF1A1, PTK2, SLC2A3,
GAPDH, WAC, ZNF207, CRIM1, TPM3, APP, ADAM17, BCLAF1, EIF1, COPA, BNIP3L, UBR5, PPP1R15A, NFKBIA, NOP58, KHDC4, TRA2A, TBL1XR1, MKLN1, YWHAZ, DSCAM, APLP2, HSPA9, PDIA6, FAM168A,
NPM1, PTP4A1, ACTR3, ECT2, FXR1, SETD5, NUP58, TPM4, ARIH1, ANKRD11, DHX15, CSNK1A1, YWHAE, USP3, DENND4A, RBPJ, TFG, ZNF292, TPD52, KMT2E, INO80, HDGF, PPP2R2A, ABL2, CSGALNACT1,
CANX, EIF3A, CCNL1, SRGAP1, MARCHF6, MLLT10, CNOT1, HNRNPC, PSMD14, YAP1, RBM25, MYOF, FAM107B, PDLIM5, DNAJC5, YBX1, RAB1A, DYRK1A, ASH1L, PUM1, CSDE1, TFPI2, SREK1, LUC7L2, SPTBN1

Decreased expression (100):
- PDE4D (phosphodiesterase 4D)
- TMSB10 (thymosin beta 10)
- ROBO2 (roundabout guidance receptor 2)
- MT2A (metallothionein 2A)
- RPLP1 (ribosomal protein lateral stalk subunit P1)
- ACTG1 (actin gamma 1)
- HSPA5 (heat shock protein family A (Hsp70) member 5)
- RPL23 (ribosomal protein L23)
- STC1 (stanniocalcin 1)
- RPS21 (ribosomal protein S21)
- DST (dystonin)
- CAVIN1 (caveolae associated protein 1)
- ATP5F1E (ATP synthase F1 subunit epsilon)
- RPL36 (ribosomal protein L36)
- IER3 (immediate early response 3)
- RPS29 (ribosomal protein S29)
- RPL35A (ribosomal protein L35a)
- FTL (ferritin light chain)
- EIF5B (eukaryotic translation initiation factor 5B)
- BASP1 (brain abundant membrane attached signal protein 1)
- EXT1 (exostosin glycosyltransferase 1)
- RPL28 (ribosomal protein L28)
- ATXN1 (ataxin 1)
- ARHGAP26 (Rho GTPase activating protein 26)
- RPS19 (ribosomal protein S19)
- CALM1 (calmodulin 1)
- AGAP1 (ArfGAP with GTPase domain, ankyrin repeat and PH domain 1)
- AREG (amphiregulin)
- EHBP1 (EH domain binding protein 1)
- ZSWIM6 (zinc finger SWIM-type containing 6)
- COX6A1 (cytochrome c oxidase subunit 6A1)
- FLNB (filamin B)
- DNAJC1 (DnaJ heat shock protein family (Hsp40) member C1)
- SERPINE2 (serpin family E member 2)
- COTL1 (coactosin like F-actin binding protein 1)
- RPL9 (ribosomal protein L9)
- RPL31 (ribosomal protein L31)
- NEBL (nebulette)
- LMNA (lamin A/C)
- EFNA5 (ephrin A5)
- ANKRD1 (ankyrin repeat domain 1)
- TANC2 (tetratricopeptide repeat, ankyrin repeat and coiled-coil containing 2)
- CNKSR3 (CNKSR family member 3)
- THSD4 (thrombospondin type 1 domain containing 4)
- TRIO (trio Rho guanine nucleotide exchange factor)
- NEGR1 (neuronal growth regulator 1)
- RPS8 (ribosomal protein S8)
- RPS15 (ribosomal protein S15)
- CYP1B1 (cytochrome P450 family 1 subfamily B member 1)
- EPAS1 (endothelial PAS domain protein 1)
- RPL8 (ribosomal protein L8)
- EGFR (epidermal growth factor receptor)
- RPS3 (ribosomal protein S3)
- RPS16 (ribosomal protein S16)
- BICC1 (BicC family RNA binding protein 1)
- CPEB4 (cytoplasmic polyadenylation element binding protein 4)
- DCBLD2 (discoidin, CUB and LCCL domain containing 2)
- SHANK2 (SH3 and multiple ankyrin repeat domains 2)
- NDUFB3 (NADH:ubiquinone oxidoreductase subunit B3)
- NHS (NHS actin remodeling regulator)
- PTPRM (protein tyrosine phosphatase receptor type M)
- S100A10 (S100 calcium binding protein A10)
- RPL36AL (ribosomal protein L36a like)
- RPL34 (ribosomal protein L34)
- RPS24 (ribosomal protein S24)
- TPT1 (tumor protein, translationally-controlled 1)
- ZBTB20 (zinc finger and BTB domain containing 20)
- RPS20 (ribosomal protein S20)
- RPL19 (ribosomal protein L19)
- FLNA (filamin A)
- KCNMA1 (potassium calcium-activated channel subfamily M alpha 1)
- UBL5 (ubiquitin like 5)
- RPS6 (ribosomal protein S6)
- RPL38 (ribosomal protein L38)
- CA8 (carbonic anhydrase 8 (inactive))
- PRKCA (protein kinase C alpha)
- SLC35F3 (solute carrier family 35 member F3)
- RPL18 (ribosomal protein L18)
- HYCC2 (hyccin PI4KA lipid kinase complex subunit 2)
- YWHAB (tyrosine 3-monooxygenase/tryptophan 5-monooxygenase activation protein beta)
- RPS23 (ribosomal protein S23)
- PDE10A (phosphodiesterase 10A)
- PHLDB2 (pleckstrin homology like domain family B member 2)
- RAD51B (RAD51 paralog B)
- GALNT2 (polypeptide N-acetylgalactosaminyltransferase 2)
- ROMO1 (reactive oxygen species modulator 1)
- MT1X (metallothionein 1X)
- AHR (aryl hydrocarbon receptor)
- RBMS3 (RNA binding motif single stranded interacting protein 3)
- IMMP2L (inner mitochondrial membrane peptidase subunit 2)
- SMYD3 (SET and MYND domain containing 3)
- MAML3 (mastermind like transcriptional coactivator 3)
- RPLP2 (ribosomal protein lateral stalk subunit P2)
- RPL32 (ribosomal protein L32)
- RACK1 (receptor for activated C kinase 1)
- CAMK1D (calcium/calmodulin dependent protein kinase ID)
- RPS5 (ribosomal protein S5)
- DAAM1 (dishevelled associated activator of morphogenesis 1)
- TANC1 (tetratricopeptide repeat, ankyrin repeat and coiled-coil containing 1)
- CYP24A1 (cytochrome P450 family 24 subfamily A member 1)
